# streptomycin-3195

Organism: Homo sapiens
Source: Harmonizome dataset CMAP Signatures of Differentially Expressed Genes for Small Molecules
Set type: small molecule perturbation
Association: gene-small molecule associations by differential expression of gene following small molecule perturbation
Measurement: gene expression by microarray

Increased expression (100):
ABCA7, ADGRL3, AFF1, ALCAM, ALDH6A1, ALDOB, APAF1, APOLD1, AREG, ARTN, ATPAF2, BNC2, C3orf18, CASQ1, CBLIF, CD52, CLCA1, CLCA2, CNIH3, CNTNAP2, CXCL13, CXCR3, DCBLD2, DLGAP2, DTNA,
DYNC2H1, E2F5, EDA, EDNRA, EFR3B, EPS8L1, FBXL7, FGF22, FKBP10, FLI1, FRMD4B, FSCN1, FSTL3, GLYR1, GNG11, GPR15, GRM3, GZMB, H1-6, H2AC15, HAND1, HFE, ICAM1, IL18RAP, IL1R1,
INPP4A, KCNAB3, KLHL20, KLK13, LILRB3, LMF2, MATN3, MC5R, MCTP2, MEG3, MYBPH, MYT1L, NKX2-5, NPFFR1, NRL, NUP214, OGDHL, OR1G1, PART1, PCDH11Y, PCDH17, PLA2G5, PRB1, PRDM2, PRSS53,
PTGIR, RARRES1, RFX2, RHOBTB2, RPL35A, SC5D, SCN11A, SERHL2, SIK3, SLC35D1, SLC48A1, SLCO2B1, SLCO4C1, SMAD1, SMR3A, SNAP25, SPON1, SPTA1, ST8SIA3, TAP2, THAP9, TRBC1, U2AF2, UBR2, ZBTB18

Decreased expression (98):
- ADGRE5 (adhesion G protein-coupled receptor E5)
- ADGRG2 (adhesion G protein-coupled receptor G2)
- AFAP1 (actin filament associated protein 1)
- AHDC1 (AT-hook DNA binding motif containing 1)
- ALG12 (ALG12 alpha-1,6-mannosyltransferase)
- ANKFY1 (ankyrin repeat and FYVE domain containing 1)
- ANKRD2 (ankyrin repeat domain 2)
- AOC2 (amine oxidase copper containing 2)
- APOD (apolipoprotein D)
- ARHGDIB (Rho GDP dissociation inhibitor beta)
- ARMC6 (armadillo repeat containing 6)
- ARVCF (ARVCF delta catenin family member)
- C14orf93 (chromosome 14 open reading frame 93)
- CAPN5 (calpain 5)
- CD82 (CD82 molecule)
- CHRM3 (cholinergic receptor muscarinic 3)
- CHST10 (carbohydrate sulfotransferase 10)
- CIC (capicua transcriptional repressor)
- CLCN6 (Cl-/H+ antiporter 6)
- CRYGC (crystallin gamma C)
- CSF1R (colony stimulating factor 1 receptor)
- CST6 (cystatin E/M)
- DZANK1 (double zinc ribbon and ankyrin repeat domains 1)
- EEF2KMT (eukaryotic elongation factor 2 lysine methyltransferase)
- EGFL7 (EGF like domain multiple 7)
- ELOA2 (elongin A2)
- EMID1 (EMI domain containing 1)
- FBXL2 (F-box and leucine rich repeat protein 2)
- FGF4 (fibroblast growth factor 4)
- GAMT (guanidinoacetate N-methyltransferase)
- GPX1 (glutathione peroxidase 1)
- GRB7 (growth factor receptor bound protein 7)
- GYS1 (glycogen synthase 1)
- HIVEP3 (HIVEP zinc finger 3)
- HMOX1 (heme oxygenase 1)
- HNRNPA3P1 (heterogeneous nuclear ribonucleoprotein A3 pseudogene 1)
- HOXC5 (homeobox C5)
- HOXC8 (homeobox C8)
- IFI35 (interferon induced protein 35)
- IL4R (interleukin 4 receptor)
- INHA (inhibin subunit alpha)
- ITGA3 (integrin subunit alpha 3)
- ITGA5 (integrin subunit alpha 5)
- KDM5C (lysine demethylase 5C)
- LAMB3 (laminin subunit beta 3)
- LATS1 (large tumor suppressor kinase 1)
- LDHB (lactate dehydrogenase B)
- LMO2 (LIM domain only 2)
- LPAR4 (lysophosphatidic acid receptor 4)
- LYRM9 (LYR motif containing 9)
- LYZ (lysozyme)
- LZTR1 (leucine zipper like post translational regulator 1)
- MAGI1 (membrane associated guanylate kinase, WW and PDZ domain containing 1)
- MAP3K20 (mitogen-activated protein kinase kinase kinase 20)
- MAPK8IP1 (mitogen-activated protein kinase 8 interacting protein 1)
- MC1R (melanocortin 1 receptor)
- MCC (MCC regulator of Wnt signaling pathway)
- METTL25B (methyltransferase like 25B)
- MT1H (metallothionein 1H)
- MYL5 (myosin light chain 5)
- NDOR1 (NADPH dependent diflavin oxidoreductase 1)
- ONECUT2 (one cut homeobox 2)
- OVGP1 (oviductal glycoprotein 1)
- PARD6A (par-6 family cell polarity regulator alpha)
- PCDHA5 (protocadherin alpha 5)
- POLL (DNA polymerase lambda)
- PPT2 (palmitoyl-protein thioesterase 2)
- PTPRCAP (protein tyrosine phosphatase receptor type C associated protein)
- RNF121 (ring finger protein 121)
- RNF122 (ring finger protein 122)
- RPL10L (ribosomal protein L10 like)
- RUNDC3B (RUN domain containing 3B)
- S100A4 (S100 calcium binding protein A4)
- SCN1B (sodium voltage-gated channel beta subunit 1)
- SDC3 (syndecan 3)
- SERPINF1 (serpin family F member 1)
- SIGLEC15 (sialic acid binding Ig like lectin 15)
- SLC16A10 (solute carrier family 16 member 10)
- SLC46A3 (solute carrier family 46 member 3)
- SOX3 (SRY-box transcription factor 3)
- SRD5A3 (steroid 5 alpha-reductase 3)
- SRGN (serglycin)
- ST3GAL5 (ST3 beta-galactoside alpha-2,3-sialyltransferase 5)
- STAG3L4 (STAG3 cohesin complex component like 4 (pseudogene))
- TAOK1 (TAO kinase 1)
- TCP10L3 (t-complex 10 like 3 (pseudogene))
- TFAP4 (transcription factor AP-4)
- TMEM209 (transmembrane protein 209)
- TNFRSF13B (TNF receptor superfamily member 13B)
- TRMT9B (tRNA methyltransferase 9B (putative))
- WDR62 (WD repeat domain 62)
- WNT10B (Wnt family member 10B)
- ZBTB25 (zinc finger and BTB domain containing 25)
- ZNF137P (zinc finger protein 137, pseudogene)
- ZNF16 (zinc finger protein 16)
- ZNF34 (zinc finger protein 34)
- ZNF770 (zinc finger protein 770)
- ZNF816 (zinc finger protein 816)
